Gene list: Phenylephrine
Species: Homo sapiens
Database: Enrichr library LINCS L1000 Chem Pert Consensus Sigs
Set type: genes differentially expressed after treatment with a drug or compound
Resource: https://maayanlab.cloud/sigcom-lincs/#/Download

Up-regulated or higher (242):
NBPF10, ADH5, UGGT2, SVIL, IGSF1, CFB, DCK, NOTCH2NLA, ANKRD10, NVL, TRAPPC3, GABBR1, RAD54L, DHRS2, IPO9, POLRMT, NECTIN3, REG3A, CRP, PRRC2C, BEX1, MAP7D1, NPAS2, CILP, RPS27L,
MAMLD1, IL1RAP, TFPI, CPVL, RBM6, ADCY1, CALCA, DAPK1, PPL, GINS1, PAXIP1, CXCL2, NACAD, IGF1R, GABRE, XPO7, ADAMTS1, HNRNPA3, PUDP, APOA1, KCTD12, TGDS, DCPH1, DTX4, REG1A,
MYOM1, TPM3, ANPEP, CD44, CDH2, GRSF1, RBM5, CCNF, TIMM13, TMT1A, SERPINA1, TP53BP2, UGDH, FN1, SOX11, DOCK9, REG1B, SST, AHNAK2, RBM4, ACAT2, SLC19A2, HNRNPDL, SRGAP2, SELENOP,
TIMP3, HNRNPAB, TMEM176B, COL16A1, THBS2, SEC23A, S100A8, UBE4A, RYR1, SLC25A16, DDX21, OXA1L, TLR4, VCAN, IGHMBP2, PCNA, RBM26, LBP, FLRT3, IGSF3, FBN2, SAFB2, KANK1, HOMER3, ITSN1,
KIF18B, POLR2I, DEGS1, ACIN1, TRIO, PLAAT3, TNC, RUFY3, RREB1, ITGA7, MELK, PCLAF, ELOVL2, AVL9, EREG, NASP, FAT1, PRDX2, C3, TUBB2B, MMP15, ENOPH1, MTRR, ELOB, MAN1A2,
PTPRE, IFITM3, FUT8, DZIP1, CTNNB1, ATP1A2, PRKAR2B, SMC1A, PPP2R3A, TMOD1, MAST2, LRP4, RRBP1, VPS13C, KIF1A, SNRNP25, FBXW12, EEF1A2, NEK3, OPHN1, TNFRSF10B, FASN, TMEM176A, VWA1, RUVBL1,
L1CAM, DPP4, LSM5, METRN, PTPRG, S100A10, DNAJA3, CELF2, FADS2, GAL, HELLS, PRKDC, PELI1, BST2, HNRNPA2B1, MAPT, NOTCH2, HMGB1, MTUS1, SLC4A4, GSPT2, AGT, PAQR4, MCM6, TUBGCP3,
WSB1, PDLIM5, COL6A1, SLC30A1, FGL1, WASF1, PPP1R1A, LAMB1, NID2, HNRNPH1, FLNC, CFI, NUP210, SACS, GTSE1, ADCY9, COL9A3, ELOVL4, LYPD1, ATP1A1, HSPA13, PAXBP1, MYBL2, OSBPL11, RXRG,
APOA2, PAK2, SLC20A1, MMP11, ASRGL1, IPO13, MYH10, SLC4A7, TPPP3, DDX56, F13A1, NID1, SNRPE, GAS7, EWSR1, SAMSN1, EPN2, TIAM1, MDK, SPINK1, IPO5, NISCH, NRIP1, RET, ACADVL,
SPTSSA, DYNC1H1, REEP1, LAMP2, AHNAK, PLA2G2A, NCAPD3, PXDN, ACAD8, SCD5, LGALS2, EDRF1, PAM16, APOD, SCG5, FADS1, ZNF43

Down-regulated or lower (244):
LY6D, PLVAP, MLF2, STEAP1, MAGEA6, LAMP3, CCL4, CLIC3, CRYM, COPS7A, ATP6V1D, CSTA, TSPAN7, FGFR3, PPOX, CNN1, IFI27, AMZ2, CAMP, ENPP4, ERAP2, BAD, XCL1, CEACAM6, AQP3,
KRT5, RASGRP1, KRT19, PRKACB, ARMCX6, VTCN1, SSBP2, ELF5, QDPR, RTP4, MAN1A1, PIK3IP1, CAV1, RHOF, SLPI, KRT16, IFI35, CCL8, TSPO, ABCC5, IRF6, ALDH1A1, PAK1, AGR2, GZMA,
POU4F1, A2M, MYH11, CAV2, TPBG, NCALD, MAGEA3, AKR1C2, CXCL11, MAP1LC3B, IFNG, CHRDL1, GALNT3, RRAS, CEP57, PYCR1, S100P, CCN1, NDRG2, PDE2A, CD59, GPM6B, IFI44L, SFN, RCAN1,
GPER1, ATP8A1, PCLO, CPM, COG7, SLC6A14, NR1D2, PRSS21, SYT1, ANO1, ABHD4, TPSB2, MYLK, AKR1B1, ARAP2, MYCL, GABARAPL2, ACTA2, DSG3, ID1, PKP1, SERPINB4, RNF167, CHPT1, LCK,
GEM, WSB2, CD52, ITGB1BP1, KLF9, CHAC1, ID3, AKR7A2, TOX3, GZMH, STK26, DDHD2, EHF, SGCB, KYNU, IKBKE, APOBEC3B, ESRP1, NEBL, F5, SAT1, YPEL5, ATF4, TRIM29, PSCA,
HOMER1, FXYD3, PROM1, JUNB, CST7, FABP4, ALDH5A1, DKK1, WWOX, ATP6V1C1, CCN2, GNG11, DLST, ERG, EFHD1, MSX1, SCGB2A2, SLC44A4, MAPK13, TCIM, NTRK2, GPNMB, CCL5, TMEM14A, IDO1,
AKR1B10, PCK1, PRF1, CYP4B1, PIR, TSPAN13, JCHAIN, KRT15, AKR1C3, SLC75A1, ANXA1, ID4, HOPX, LMO4, SCGB1D2, PTPN4, LAGE3, GZMB, BCL11A, ISG15, MMP12, CD34, ACTN1, HSPA4, KRT13,
CTSW, CAST, CPA3, IFIT1, LITAF, CRABP2, ANXA3, TENT5A, MYLIP, CD8A, SORBS2, CRISP3, ACP5, ITGA6, SERPINB5, KLRK1, SPP1, MLF1, SERPINI1, NPR3, GUCY1A1, ASNS, SLC1A4, ALCAM, PRKAB1,
CSRP2, OAS2, LTF, PLPP1, WIF1, SPINT2, PENK, HMGCS2, GABRP, GSTZ1, BTG1, DRC9, PAWR, DEFA4, VLDLR, TP63, KRT6A, TMEM204, IL2RB, RND3, ATF3, LYPD3, ARPP21, TSPAN31, PLPP3,
PDE8B, SNX11, EPCAM, E2F2, MMP1, NFATC3, HPGD, GNAI1, GSAP, MXRA7, CHN1, YWHAQ, NUPR1, DLK1, LEPROT, USP18, RAC2, MMP7, CD69
